Set: Biosimilarity Trastuzumab Monoclonal Therapeutics GSE158969 1
Species: Homo sapiens
Database: Enrichr library RNAseq Automatic GEO Signatures Human
Study: GSE158969
Set type: genes differentially expressed between conditions of a GEO RNA-seq study

Up-regulated or higher (250):
ABCC11, ABHD3, ABHD4, ABTB1, ACKR3, ADIRF, ALDH3A2, ALPP, AMOTL2, ANXA1, ANXA3, ARL4A, ASAH1, ATOH8, B4GALNT3, BAG1, BASP1, BCAS1, BMF, BPIFB1, BTG1, C1QTNF6, CACNG4, CALCOCO1, CALCR,
CALHM2, CAV1, CCDC85A, CCNDBP1, CCNG2, CD47, CD55, CD59, CDIPT, CHMP1B, CITED2, CLU, COLEC12, CREG1, CROT, CST1, CST2, CST4, CTSD, CTSF, CTSL, CYBRD1, CYP1A1, CYP2S1, CYP4B1,
CYP4F3, CYP4F8, DCAF11, DCDC2, DEPP1, DEPTOR, DHRS2, DSTN, DUSP10, EEIG1, EGLN2, EPB41L1, EPHA4, ERBB3, FAM177A1, FBXL20, FGD3, FOXO4, FSTL1, FXYD3, GABARAPL1, GALNT11, GBP2, GFRA1, GLMP,
GLUL, GOLPH3L, GPAT4, GPC5, GPR137B, GRAMD1C, GRN, GSN, GSTK1, GTF2IP1, GTF2IP4, GUSB, H2AC6, H2BC21, HBP1, HDAC5, HMGCS2, HNMT, HPS1, HSD17B11, HSPA1A, HSPB8, ID1, ID2, ID3,
ID4, IGFBP3, IGFBP4, INHBB, INSR, IRF6, IRS2, ISCA1, ITM2B, JUP, KCNE4, KCNJ13, KCNK15, KIAA0513, KLHL21, KLK10, KLK11, KLK12, KRT15, LAMTOR3, LGALS3, LGALS8, LIMK2, LITAF, LOXL4,
LRATD1, LRP10, MAP1LC3B, MATN2, MEAF6, MIMS2, MOAP1, MTERF4, MTURN, MVP, MXI1, MYC, MYH14, NATD1, NFKBIA, NOS3, NPY1R, NUPR1, NXNL2, NXPH3, OLFM1, OPTN, ORMDL3, OTUD1, PAWR,
PBXIP1, PCMTD1, PCMTD2, PDK2, PERP, PGAP3, PGCKA1, PGM5, PIEZO2, PIK3IP1, PINK1, PLCD3, PMEPA1, PNRC1, PPP1R15A, PRR15, PRSS23, PSCA, PSG4, RAB17, RAB18, RAB27B, RAB5B, RAI2, RALBP1,
RASGRP1, RASL11A, REEP1, REEP5, RETREG2, RETREG3, REXO2, RIMS4, RORC, RP11-515E23.1, RP11-64B16.2, RTN3, S100A6, SAT1, SCPEP1, SDC4, SDCBP, SDR16C5, SELENOP, SH3BGRL, SH3BGRL2, SH3YL1, SHISA2, SKIL, SLC24A3,
SLC29A1, SLC2A1, SLC35A1, SLC40A1, SMPDL3A, SNAP23, SNX8, SOCS2, SPOP, SPTB, STC2, STOM, STON1, STX7, SYNPO, SYTL5, TACSTD2, TCN1, TFF1, TINCR, TM7SF2, TMBIM1, TMEM50A, TMEM50B, TMEM64,
TMEM86A, TMPRSS3, TNFSF10, TNFSF15, TP53INP1, TPM4, TRIM29, TRIQK, TSG101, TSPAN12, TUBA1A, TWIST1, TXNIP, UBE2H, VAT1, VIM, VSIG2, WDR45, WIPI2, YPEL2, YPEL3, YPEL5, ZFP36L2, ZNF185, ZNF552

Down-regulated or lower (250):
ABLIM1, ACLY, AEN, AHRR, AKT1, ANLN, ARHGAP11A, ARHGEF19, ARID1A, ASB9, ASPM, ASS1, ATAD2, AURKA, BARD1, BIRC5, BMP7, BRCA1, BRI3BP, BUB1, BUB1B, CARD10, CBX5, CCNA2, CCNB1,
CCNB2, CCNE2, CCNF, CDC20, CDC25A, CDC42EP2, CDC45, CDC6, CDCA2, CDCA5, CDCA7, CDCA8, CDK1, CDKN3, CENPE, CENPF, CENPL, CENPN, CENPO, CEP55, CHAF1B, CHML, CIP2A, CIT, CKAP2L,
CLPB, CNTNAP2, CRABP2, CRAT, CTPS1, DARS2, DAZAP1, DBF4, DDB2, DDX39B, DEPDC1, DHTKD1, DLGAP5, DNMT1, DNMT3B, DPYSL5, DUSP4, E2F2, ECT2, EIF4G2, ELOVL6, EME1, ENAH, ESPL1, EXO1,
EZH2, FADS1, FADS2, FANCA, FANCD2, FANCG, FANCI, FASN, FBLN1, FHOD1, FIGNL1, FIRRM, FOXM1, FSCN1, FUBP1, GALNT6, GALNT7, GEN1, GNPNAT1, GPSM2, GREP1, GRIK3, GTF2IRD1, GTSE1, HASPIN,
HK2, HMGA1, HMMR, IDH2, IFRD1, ILF3, INCENP, IPO4, ITPR3, KIF11, KIF15, KIF18A, KIF18B, KIF20A, KIF23, KIF2C, KIF4A, KIFC1, KNL1, KNSTRN, KNTC1, KPNA2, LIG1, LMNB1, LMNB2,
LRP2, LRP8, MAD2L1, MASTL, MCM10, MCM2, MCM5, MCM6, MCM7, MDC1, MDK, MELK, MEX3A, MKI67, MUC5B, MYBL2, MYO19, NASP, NCAPD2, NCAPD3, NCAPG, NCAPG2, NCAPH, NEK2, NEK6,
NEURL1B, NFIB, NPR3, NSD2, NUP160, NUP188, NUP205, NUP210, NUSAP1, ODC1, ODF2, ORC1, PADI2, PBK, PEG10, PGAM5, PHF12, PIK3R3, PKMYT1, PLCG1, PLCH1, PLK1, PNP, PNPT1, POLA2,
POLQ, POP1, PPFIA3, PRC1, PRIM1, PRKDC, PRR11, PTBP1, PTEN, PTTG1, PXDN, R3HDM1, RACGAP1, RASSF3, RCOR2, RELT, RFC3, RFC5, RRM2, RTKN2, SACK1D, SAPCD2, SCARB1, SDK2, SEPTIN3,
SF3B3, SFXN1, SGO1, SGO2, SHCBP1, SLC16A14, SLC25A37, SLC29A2, SLC29A4, SLC2A4RG, SMC2, SMC4, SPAG5, SRCIN1, SRSF1, SSRP1, ST3GAL1, STIL, SYNE1, TACC3, TC2N, TCERG1, TCOF1, TEAD2, TET3,
TGFB3, TICRR, TIMELESS, TLE3, TMPO, TONSL, TOP2A, TOX3, TPX2, TRAP1, TRIP13, TROAP, TTK, TUBA1B, TUBB, TYMS, UBE2C, UHRF1, VARS1, VOPP1, WDR62, XRCC2, YBX2, ZNF695, ZWINT
